Cebranopadol
Homo sapiens, Enrichr library LINCS L1000 Chem Pert Consensus Sigs

Set type: genes differentially expressed after treatment with a drug or compound
Resource: https://maayanlab.cloud/sigcom-lincs/#/Download

Up-regulated or higher (248):
ITSN1, APOL1, AOC3, CCDC86, DCN, ABLIM1, HLA-DPA1, LAMB1, CFI, GAREM1, SLC43A3, STK10, ADIRF, RHOBTB3, CASP10, FDXR, TRIM22, HSPA4L, ORMDL2, STON1, TSPAN8, CPS1, TBC1D9, ADH1B, SHMT1,
ZFPM2, CD36, FABP4, FHL1, ADAMTS1, TFPI2, SC5D, MAGEA6, EEF1A2, PRKCZ, FILIP1L, ZCCHC24, TCN1, HSPB8, ASF1B, CTSC, RARRES2, ENO2, CHMP6, SERPINB2, IFI30, KLK10, CILP, RPS27L, OSR2,
SYNM, FERMT2, S100A10, AMIGO2, DGKA, LIMA1, ID1, CDC7, KIF20A, GPRC5A, TUBG1, GPX3, SESN1, KRT17, COL15A1, SPHK1, ABCA8, IFI16, SLC20A1, PFKFB3, SLC12A8, TOP2A, CCL19, FBLN1, PARP2,
DES, ZBED2, GRK5, ADIPOQ, GAS1, INHBA, TNIK, ALDH1A1, DTL, IRS1, ZNF185, REG1A, SRM, AEBP1, C3, G0S2, CDKN2C, COLEC12, CFD, JPT1, AKAP12, PDLIM3, NID1, S100A4, RHOD,
FBLN2, SFRP4, BTG2, SRPX, CALD1, SERPING1, HOXB2, THBS2, C1R, DNAJA3, MGLL, TNS1, MFAP5, CARMIL1, ARG2, ACADVL, SOCS1, PDZK1IP1, MYRF, DMD, APOL3, KRT7, CCN1, PTGIS, TES,
SULT1C2, SORL1, SERPINE2, DKK3, REG3A, NDUFS8, SORBS1, MYLK, NR3C1, C1QTNF3, ACSL1, STOM, AP1M2, CRYBG1, CRISPLD2, ALDH1A3, SPOCK2, CDKN1A, TNFRSF25, IL32, ITGA3, RFX5, CDK2, TAGLN, GREM1,
TYMS, ELP1, C7, MTUS1, ALDOC, PDGFRL, RHOB, MFAP4, DHRS2, DLX2, ITK, MAGEA3, CCS, GPNMB, GSTM3, KRT8, IFRD2, ARHGAP29, F5, LAMB3, LAMA2, KANK2, ACKR1, IL1B, MVP,
GBP2, FAS, FNBP1L, PLA2G2A, TYMP, PLAAT3, AHCYL1, COL16A1, LAMA3, ITGB7, TBX3, CXCL9, RBPMS, RGS16, PLN, SFRP1, FAM50A, MICB, DHCR24, NDNF, ID4, CA2, THBS4, PIK3CD, PBX3,
AOX1, KRT18, L1CAM, CADM1, MYH10, PER3, CCR2, HOXC6, PLEKHM1, RRM2, OSBPL10, TPM2, PLS3, ITGB4, CXCL14, NELL2, GJA1, SDC1, CDR2L, SMTN, AHNAK2, DDB2, TNFRSF21, PPL, PIM1,
PLXNB2, NUP85, ACTG2, SLC6A8, GABRE, PROCR, IGFBP6, DPYSL3, KANK1, TMT1A, POU2AF1, GCH1, CPE, C4BPB, IL13RA2, ARNT2, CEMIP2, APEH, TMEM106C, COL6A3, AKR1B10, ID3, SERPINB5

Down-regulated or lower (246):
SYT1, EPHX1, YME1L1, SLC26A3, DRC9, BAD, GTF3C3, PLGRKT, HSP90B1, TBXA2R, MYCN, FAM171A1, TMEM87A, PENK, STK39, HMOX1, PDCD10, THAP12, AHCY, TOX, DCX, CRABP1, EIF2S2, CXCL2, CD34,
FBXO11, EFNB2, AGAP1, CKAP4, AKAP7, CD69, PADI2, HPGD, NXT2, EIF3H, GLB1L2, WWOX, PTN, RPS5, LPAR1, ATMIN, FNTA, S100A9, ENPP4, PRPF4, BCL2A1, ANKRD10, SSR3, CEACAM6, GDI2,
ARMCX2, SATB2, FAR2, HSPA14, HNMT, ZBTB10, RNF139, CEACAM1, PSMD10, CNIH1, ADORA2B, IFITM1, EREG, UGT2B17, MLPH, UGCG, COX7A2L, IFT20, PTPRO, POSTN, SAYSD1, RSL24D1, SH3YL1, CNOT4, SLC26A2,
BBX, EIF5, PPIH, SCRG1, IFT52, CHMP1B, REEP5, USP9Y, GOLT1B, RSL1D1, CAPN3, EIF3E, ARMCX5, SNRPD2, ACP1, KMO, CCNB1IP1, HPRT1, CD177, RPL35, SCGB1A1, DNAJC15, MAMLD1, TMSB15A, DLK1,
CREB3L1, GGH, EEF1B2, ARMCX6, PROM1, MYB, STC2, COMMD8, PTER, RPL26L1, GNAS, SORBS2, SPATS2L, TPRKB, ATP2B1, DNAJB9, PCK2, MAP2K6, VTCN1, CYB561, SLA, KBTBD11, SLC15A2, KHDRBS3, SPRY1,
RPL36, NDP, IFT88, CASP2, OPN3, KCNN2, PPP2R5C, SELENOF, RBM3, WASL, PLEKHF2, OSER1, PTPRD, AOC1, CLDN7, EHF, PTX3, FOXG1, MTA1, KDM5D, HAL, PIAS2, NOX1, MLF1, TANK,
ARHGAP26, BZW1, TMEM231, ZG16, FCGRT, EFHC2, CDK2AP1, HIPK3, BPIFA1, BPI, PLCH1, CXCL8, CLCA4, HSD17B12, VEGFA, CEACAM8, VCAM1, CLEC11A, BCL11A, CA12, TYRP1, FABP7, MMRN1, ABL1, ALDH1A2,
CD59, OXR1, GABRP, TMEM267, CRYL1, MARCKS, GALNT1, COCH, AKIRIN1, SLC7A11, NOP53, LTF, NME5, MOB4, DPY19L4, UFM1, NPR3, PPIG, WFDC2, MS4A12, DDX3Y, RPA3, SELE, GPR88, ICA1,
RPS4Y1, CFAP20, PPID, SYT17, ACBD3, COG7, SRGN, HP1BP3, CEBPG, S100A7, ATP5F1C, RARRES1, STEAP1, CRK, TARBP1, EYA2, EIF1, POLR2G, MTHFD2L, SPIN1, DPM3, SH3BGR, OLA1, TMEM168, CYTL1,
SELENOP, TFPI, GCA, ASNS, XYLT1, TRIB3, EIF1AY, LYN, CXCL3, RGCC, GALNT12, PUF60, GPM6B, MAPKAPK5, LYPLA1, KRT19, PLPP3, HERPUD1, ABCG1, GOLPH3L, UFL1
